Gene list: CRCGN017_MCF10A.TP53.M_24H:E20
Species: Homo sapiens
Database: Harmonizome dataset Carcinogenome Chemical Perturbation Carcinogenicity Signatures
Description: triphenylphosphine oxide 32.23 um perturbation at 24 h in MCF10A.TP53.M (Carcinogenome)
Set type: small molecule perturbation
Association: gene-small molecule perturbation associations by differential expression of gene following small molecule perturbation
Measurement: gene expression by L1000 assay

Increased expression (13):
- SNAP25 (synaptosome associated protein 25)
- UBQLN2 (ubiquilin 2)
- TIMM22 (translocase of inner mitochondrial membrane 22)
- BAMBI (BMP and activin membrane bound inhibitor)
- FSD1 (fibronectin type III and SPRY domain containing 1)
- CCNF (cyclin F)
- BDH1 (3-hydroxybutyrate dehydrogenase 1)
- GNG3 (G protein subunit gamma 3)
- INA (internexin neuronal intermediate filament protein alpha)
- STMN2 (stathmin 2)
- SV2B (synaptic vesicle glycoprotein 2B)
- NSG2 (neuronal vesicle trafficking associated 2)
- CEBPD (CCAAT enhancer binding protein delta)

Decreased expression (10):
HMGCS1 MSMO1 HMG20B VDAC1 DECR1 PPIC SQLE TRIB3 CYP51A1 TMEM267
